Silenced gene: NHLRC1
Species: Homo sapiens
Database: CM4AI KOLF21J CRISPRi Gene Perturbation Atlas, Harmonizome

Up-regulated genes (199):
BOLA2, CD8B2, SLC17A4, SMIM24, H2AC16, CRTAM, GRAP2, PPBP, GDF9, CAPN8, TRHDE, LGALS1, COL4A5, UBASH3A, SULT1A1, KCNF1, IGF2, MSX2, HK3, SLC29A1, TCN1, GCGR, B4GALT4, FAM81B, DEFB108B,
TP63, TUBB1, CCDC197, SLC11A1, IQCF3, RGS21, CCDC13, USP11, MYH13, DYNAP, NSG2, LAMP3, RSAD2, ARL13A, HCST, CATSPERE, ARMH2, GOLGA6L7, TFF2, HBE1, ARMCX5-GPRASP2, KCNRG, H2BC4, ZRANB3, STK40,
POU2AF1, BICDL1, KCNA5, NMBR, SERPINA11, ERVW-1, TBX3, TTC6, POU3F2, H4C15, FAM216B, DGAT2L6, SI, CX3CR1, PRSS3, ARHGAP15, MRPL45, UGT1A7, GLYATL3, CD5, PRPH, AKR1C8, WFDC6, CATSPER3, SPATA4,
BARHL1, C1orf105, ZNF136, RIT2, SLC17A6, ZNF257, SCRT1, ARHGAP30, CTNNA3, SLC17A3, TK2, POMZP3, OGG1, HABP2, UPK3A, UNC119, RNF112, PRSS33, FBXO47, ANKRD6, MS4A5, CDH10, GJC2, ARHGAP25, CELA3B,
CIB3, NUTM2B, CDKN2B, WDR87, TBX20, SPDYE2B, DLX3, TPTE, C3orf22, EDN3, GPR132, CRYGA, COL17A1, ESPNL, SORCS3, GIPC2, ODF1, CLEC9A, SLITRK5, TNNI1, SIM1, PMFBP1, IRX5, TXLNB, KCNT1,
CEACAM16, SLC35G1, PMCH, THBD, ZNF90, PDYN, SPMIP9, CAPN14, RWDD2A, BAAT, PRDM1, DRC1, DISP1, CPLX4, UTS2R, ORAI3, CLDN22, AKAIN1, P2RX7, NR1H4, TBR1, EPO, CD226, SCGN, ITGA8,
PTH, GLT6D1, ZNF804B, PARL, LOC102723564, VCX3B, MS4A13, CHAD, CES4A, NRROS, PRR5L, TEX19, SERPINE1, PDZD9, PCDHB11, MRPL1, CYSTM1, ARL5C, FYB2, OTOP3, MALSU1, GSTM5, GJA9, LRTM2, STING1,
TNFRSF17, GBP4, ARID3C, TMEM238L, SLC28A3, PRR20G, NR2F1, ZNF385A, ADRB1, TEKT2, CHRFAM7A, ERICH4, M1AP, GASK1B, EDN1, GSC, RAB7B, STARD6, SLC6A12, KLK4, CLDN2, IQCC, SNORC, EBF2
